# COQ2

Organism: Homo sapiens
Source: Harmonizome dataset LINCS L1000 CMAP CRISPR Knockout Consensus Signatures
Set type: gene perturbation
Association: gene-gene associations by differential expression of gene A following perturbation of gene B
Measurement: gene expression by L1000 assay

coenzyme Q2 4-hydroxybenzoate polyprenyltransferase. This gene encodes an enzyme that functions in the final steps in the biosynthesis of CoQ (ubiquinone), a redox carrier in the mitochondrial respiratory chain and a lipid-soluble antioxidant. This enzyme, which is part of the coenzyme Q10 pathway, catalyzes the prenylation of parahydroxybenzoate with an all-trans polyprenyl group. Mutations in this gene cause coenzyme Q10 deficiency, a mitochondrial encephalomyopathy, and also COQ2 nephropathy, an inherited form of mitochondriopathy with primary renal involvement. [provided by RefSeq, Oct 2009] (NCBI Entrez Gene Database, 27235)

Increased expression (250):
SPINK1, MBOAT7, DKK1, HSPA1A, IFI6, CEACAM1, MGLL, SERPINA3, POSTN, ISG15, RXYLT1, SPOCK1, ISG20, NT5E, IFI27, TESC, STXBP2, S100P, PEG3, SLC26A3, AKAP8, CDH17, PELI1, MT1M, TFPI2,
EIF5A, BMP2, FN1, TSPAN8, HSPB1, MYBPC1, GPC3, SRPX, SLC26A2, MX1, CDKN1A, SAT1, MT1H, MT1G, GPX2, CLTB, CXCL8, BEX1, DNAJA3, SPRED2, HMOX1, CEMIP, MMD, XIC, NAMPT,
AKAP12, KLK5, KRT20, KCNJ16, MICAL2, MT1X, SNAP25, ATP6V1D, HSPH1, ADM, LRRFIP1, LRP4, ANXA3, LGALS4, GPA33, GNG12, PLIN2, CSGALNACT1, AZGP1, POLR2D, STEAP1, ATP2A3, RNF128, CXCL5, S100A12,
G0S2, BMP4, CHST2, MT1HL1, TIPARP, RRAGC, FABP1, SLC38A1, ZNF281, IL1R2, SGK1, ATP1B3, CEACAM7, BRD4, ATP6V0E1, MUC13, PSMB8, PCDH9, THBS4, SMC1A, LAMB1, APOD, SLC39A14, PDCD4, MYO1C,
CHI3L2, ZNF721, MVP, FNDC3B, INSR, OAS1, MTUS1, IL6, VDAC2, WDTC1, EEIG1, GCNT3, RELB, TSPYL5, MEP1A, SQSTM1, GULP1, WIPI1, PPIF, ABAT, BTG1, SP100, NRN1, TMBIM1, ZBTB18,
ST3GAL5, F3, LGALS3, ATF3, CRYAB, AREG, BRCA1, ABHD2, DHRS2, ATP6V0B, MALT1, BBX, PGAP6, DOCK9, PLOD2, AOC1, EIF2S3, EPS8L3, DNAJB2, UBE2L6, SWAP70, PLAAT3, CCND2, RELN, STK10,
PMAIP1, ACSL3, GAS7, LHFPL2, SLC7A1, NAV2, LIMS1, GLRX, MX2, GADD45A, LEFTY1, STX3, PENK, HEPH, YES1, PCP4, NFATC3, STAT1, LRRN3, SP110, SULT1C2, PABPC3, INHBA, IFIT3, GOLGB1,
TUBB2B, ERAP1, NRCAM, VNN2, ATP10B, CLCN7, IGF2BP3, BCAS1, ANKRD11, ETV5, OXTR, GPRC5A, TM4SF4, DDIT3, NDE1, PGLS, PLS3, NANS, ADD3, MT1F, CRISPLD2, LYN, YPEL5, VIL1, TG,
ANAPC13, PRSS3, HSD17B2, EIF3H, TMC5, RBM47, STK39, LIPG, PNMA2, GGTLC1, ZMYND8, AFTPH, GGT1, NUDT9, PARP12, EHHADH, RNF103, WIF1, TAC1, COL9A3, RAB5IF, CDA, FHL1, FOXO1, PLA1A,
RCAN1, B2M, LGALS3BP, CTSE, C2orf72, ABLIM1, FXR1, HERC6, HBP1, GOLGA8A, ZBTB38, TNFRSF21, IRS2, HOMER1, NUDT4, CLIC3, FTH1, SEC61A1, CEACAM5, TCF7, ITIH5, F5, DYNC1LI2, RTCA, PPFIBP2

Decreased expression (249):
COPS7A, CDC20, SSBP2, TACSTD2, S100A2, LAPTM4B, IDO1, SELENBP1, C1QB, SPON1, PRDX2, KDM5D, WDR7, CXCL11, AQP3, COG7, CXCL9, LSM5, PEA15, CSTA, ANOS1, RRS1, C1QA, SLC2A4RG, PKM,
MUC16, PBX1, ALDH7A1, MS4A6A, EIF1AY, CP, CCR2, COL4A5, SERPINF1, CXCL10, IGFBP2, SLC39A8, RNASE1, FCER1A, SAMSN1, SFN, CLU, S100A8, MDFIC, DCK, CD99, GPR183, ENO2, RRAGA, TRIB2,
XPO7, GSTT1, ITGA4, AKR7A2, FCGR2B, PMP22, ANPEP, GSTA4, NREP, SRSF1, JCHAIN, CLDN10, ESR1, RNASE6, ITGB2, LYPD3, KIF20A, BBOX1, ACTB, WT1, VCAM1, LDOC1, RGCC, GUCY1B1, CPA3,
COLEC12, ADAM28, HSD11B1, RPS4Y1, CCL2, AKR1B1, MS4A4A, TAF9B, CHN1, SELENOP, BHLHE41, DUSP2, HNMT, CSF1R, SHOX2, FGFR3, CYP2A6, EPHX1, PLEKHF2, ENSA, NR2F1, KRT17, B3GALNT1, HOXB2, MMP10,
CD69, CRIP2, TFEC, KRT6A, EVI2A, CASP1, DPYD, PSTPIP2, SLC39A6, CPB1, OLR1, NMU, ADARB1, NELL1, IL7R, PITX1, CAPZB, SUMO3, ENPP2, PRC1, MLF2, CCL13, DCLK1, EGR2, CCNF,
FOXM1, CLEC7A, CELSR1, FGL2, PHB2, KANK2, SLC25A11, SAMHD1, GPR65, SOCS5, BIRC5, TRMT5, HMGB2, PFN1, CCR5, DEFB1, CDCA3, TMEM47, HMGB3, PDGFD, TYROBP, SPRR1B, TPBG, SPAG6, SETMAR,
FAM3C, DCUN1D4, FECH, NAV3, GANAB, CST7, IGSF6, CRABP2, TMEM14A, COXFA4L2, CD9, PCGF2, MEF2C, ETS2, MAP7, ELP5, PLTP, ANP32A, TUBB2A, HBD, RPS6KA2, NETO2, VANGL1, SPART, KCTD12,
AHNAK2, GIMAP6, RAPSN, OBSL1, BACE1, MNDA, FMO3, GZMA, FCGR2A, CCNA2, CLEC10A, F13A1, IL10RA, SLC6A8, ZEB2, MYBL1, SKP2, KRT13, ATP6V0E2, SAP30, MCOLN1, MYO1D, CLGN, SLC14A1, EMX2,
PPL, IMPA2, VPS72, DOCK10, BMI1, TMEM158, PDLIM3, MKNK1, NAGA, LRIG1, NES, PREPL, TADA2A, KRT10, ASF1A, DSE, EIF4G1, FKBP9, MEIS1, PIGN, CLEC4A, GRIA2, ITGAE, DDX3Y, RAB38,
HLA-DQA1, PDGFC, RCAN2, RARRES2, DAZAP2, TMEM45A, PTGER4, SUB1, JPT2, CLEC5A, ID4, ALDH3A2, SNCAIP, A2M, MARCHF1, TMEM14B, PLAT, SLC1A3, TK1, DET1, SPON2, POLD2, USP9Y, MED21

Link: https://ncbi.nlm.nih.gov/gene/27235
